# BMS 754807

Organism: Homo sapiens
Source: Enrichr library Proteomics Drug Atlas 2023
Set type: proteins whose abundance changes after treatment with a compound
Resource: https://www.nature.com/articles/s41587-022-01539-0

Up-regulated or higher (147):
JUN DDX4 SERPINB5 LAMC2 POLH ZNF76 HSPA8 MAOA S100A14 GRN TDG AREG SIRT7 RBP1 NDRG1 NEU1 JRKL TIMP1 TACSTD2 BAG1 CARD19 ISOC2 CLDN3 LIPH MEGF8
KLHDC2 NR1D1 MARF1 PLCD1 AXIN2 COQ8A SEMA3B SLC27A1 PPP1R16A H6PD NT5E SETDB1 LAMA3 PHLDA3 PDE7A ABCB1 ACVR1B TMEM59 CCND1 ARHGEF3 SLC1A1 CBY1 C1QTNF3 RETSAT ZNF276
LRP6 FAT1 NR4A2 FUCA1 CUL7 CTHRC1 TTC17 AGAP2 LAPTM4A LARGE2 TP53I3 SEMA3C HSH2D SERPINE1 TNFRSF10B MAGI1 HOMEZ SLC38A7 GALNT5 ZBTB4 NPNT PGPEP1 GLRX PDCD4 LRP10
TIPE1 ITGA2 CALHM2 UBE4A FBXL8 SIDT2 S100A16 SYTL2 FBXL4 KLK6 SLC26A2 ACSL5 ZG16B SGSH MDM2 MLYCD GDF15 FDXR CDKN1A ZFAT LTBP3 MAOB FBXW9 TFPI HMGA2
PPOX H1-0 KMT2B KDM4B GNPTG SMOX TP53 PLD3 FBXL6 FGGY KDM5B NUS1 MPZL2 PLK4 FAS CDKN1B LYRM1 DHDDS FGB DHRS1 RABAC1 COMTD1 CYP24A1 NUCKS1 ARG2
RINL SYTL1 ARL4A HMGN4 MYO1E MAPDA L1CAM TMC6 F2RL1 ITPRIPL2 CTSB PCMTD2 KSR2 PPP1R15A TMEM38B SLC33A1 IGFBP3 RNF13 MYO10 MBLAC2 CDK10 LSM1

Down-regulated or lower (147):
- ABAT (4-aminobutyrate aminotransferase)
- AEN (apoptosis enhancing nuclease)
- AFAP1 (actin filament associated protein 1)
- AIF1L (allograft inflammatory factor 1 like)
- ALDH3B1 (aldehyde dehydrogenase 3 family member B1)
- ALKBH7 (alkB homolog 7, RNA demethylase)
- ALMS1 (ALMS1 centrosome and basal body associated protein)
- ARHGAP19 (Rho GTPase activating protein 19)
- ARHGEF17 (Rho guanine nucleotide exchange factor 17)
- ATAD2 (ATPase family AAA domain containing 2)
- ATAD2B (ATPase family AAA domain containing 2B)
- AXL (AXL receptor tyrosine kinase)
- BAHD1 (bromo adjacent homology domain containing 1)
- BCAM (basal cell adhesion molecule (Lutheran blood group))
- BCL9 (BCL9 transcription coactivator)
- BMP8A (bone morphogenetic protein 8a)
- BRCA1 (BRCA1 DNA repair associated)
- BUB1B (BUB1 mitotic checkpoint serine/threonine kinase B)
- CAMK4 (calcium/calmodulin dependent protein kinase IV)
- CAMKK1 (calcium/calmodulin dependent protein kinase kinase 1)
- CASP2 (caspase 2)
- CBLC (Cbl proto-oncogene C)
- CCNA1 (cyclin A1)
- CDC6 (cell division cycle 6)
- CDCA7 (cell division cycle associated 7)
- CDK2AP1 (cyclin dependent kinase 2 associated protein 1)
- CDKN3 (cyclin dependent kinase inhibitor 3)
- CELSR1 (cadherin EGF LAG seven-pass G-type receptor 1)
- CENPM (centromere protein M)
- CEP72 (centrosomal protein 72)
- CERK (ceramide kinase)
- CHRNA5 (cholinergic receptor nicotinic alpha 5 subunit)
- CLSPN (claspin)
- COPRS (coordinator of PRMT5 and differentiation stimulator)
- CPAP (centrosome assembly and centriole elongation protein)
- DCAF15 (DDB1 and CUL4 associated factor 15)
- DGKE (diacylglycerol kinase epsilon)
- DIAPH3 (diaphanous related formin 3)
- DNA2 (DNA replication helicase/nuclease 2)
- DONSON (DNA replication fork stabilization factor DONSON)
- DST (dystonin)
- DTL (denticleless E3 ubiquitin protein ligase adapter)
- DUOX1 (dual oxidase 1)
- E2F2 (E2F transcription factor 2)
- E2F7 (E2F transcription factor 7)
- EEF1A1 (eukaryotic translation elongation factor 1 alpha 1)
- EFNB2 (ephrin B2)
- EXO1 (exonuclease 1)
- F3 (coagulation factor III, tissue factor)
- FBXO44 (F-box protein 44)
- FBXO5 (F-box protein 5)
- FDFT1 (farnesyl-diphosphate farnesyltransferase 1)
- FGFR4 (fibroblast growth factor receptor 4)
- FRMD6 (FERM domain containing 6)
- GALNT14 (polypeptide N-acetylgalactosaminyltransferase 14)
- GALNT18 (polypeptide N-acetylgalactosaminyltransferase 18)
- GGA2 (golgi associated, gamma adaptin ear containing, ARF binding protein 2)
- GINS2 (GINS complex subunit 2)
- GLI2 (GLI family zinc finger 2)
- GLT8D1 (glycosyltransferase 8 domain containing 1)
- GMNN (geminin DNA replication inhibitor)
- HAUS7 (HAUS augmin like complex subunit 7)
- HELLS (helicase, lymphoid specific)
- HMGCS1 (3-hydroxy-3-methylglutaryl-CoA synthase 1)
- HOXA9 (homeobox A9)
- HTT (huntingtin)
- ID1 (inhibitor of DNA binding 1)
- INO80B (INO80 complex subunit B)
- KCNK1 (potassium two pore domain channel subfamily K member 1)
- KDM6B (lysine demethylase 6B)
- KIF1B (kinesin family member 1B)
- KLHL27 (kelch like family member 27)
- KNL1 (kinetochore scaffold 1)
- LCORL (ligand dependent nuclear receptor corepressor like)
- LIMK1 (LIM domain kinase 1)
- MANEAL (mannosidase endo-alpha like)
- MARVELD3 (MARVEL domain containing 3)
- MCL1 (MCL1 apoptosis regulator, BCL2 family member)
- MCM10 (minichromosome maintenance 10 replication initiation factor)
- MELK (maternal embryonic leucine zipper kinase)
- MICB (MHC class I polypeptide-related sequence B)
- MIS18A (MIS18 kinetochore protein A)
- MKLN1 (muskelin 1)
- MON1A (MON1 vesicular trafficking associated A)
- MSRB2 (methionine sulfoxide reductase B2)
- MT1F (metallothionein 1F)
- MYBL2 (MYB proto-oncogene like 2)
- NECTIN1 (nectin cell adhesion molecule 1)
- NECTIN3 (nectin cell adhesion molecule 3)
- NEK6 (NIMA related kinase 6)
- NOL3 (nucleolar protein 3)
- OBI1 (ORC ubiquitin ligase 1)
- ODC1 (ornithine decarboxylase 1)
- PBK (PDZ binding kinase)
- PCLAF (PCNA clamp associated factor)
- PDLIM2 (PDZ and LIM domain 2)
- PEA15 (proliferation and apoptosis adaptor protein 15)
- PEF1 (penta-EF-hand domain containing 1)
- PHLPP1 (PH domain and leucine rich repeat protein phosphatase 1)
- PPP1R15B (protein phosphatase 1 regulatory subunit 15B)
- PRELID1 (PRELI domain containing 1)
- PROSER2 (proline and serine rich 2)
- PTTG1 (PTTG1 regulator of sister chromatid separation, securin)
- RAD51 (RAD51 recombinase)
- RAD51AP1 (RAD51 associated protein 1)
- RAP1GAP (RAP1 GTPase activating protein)
- RGS3 (regulator of G protein signaling 3)
- RND3 (Rho family GTPase 3)
- RPP21 (ribonuclease P subunit p21)
- RPS6KA4 (ribosomal protein S6 kinase A4)
- RRM2 (ribonucleotide reductase regulatory subunit M2)
- RTL8C (retrotransposon Gag like 8C)
- SH3RF1 (SH3 domain containing ring finger 1)
- SHPRH (SNF2 histone linker PHD RING helicase)
- SKA2 (spindle and kinetochore associated complex subunit 2)
- SKP2 (S-phase kinase associated protein 2)
- SLBP (stem-loop histone mRNA binding protein)
- SLC1A3 (solute carrier family 1 member 3)
- SLC6A8 (solute carrier family 6 member 8)
- SLC9A1 (solute carrier family 9 member A1)
- SLF2 (SMC5/6 complex localization factor 2)
- SNX24 (sorting nexin 24)
- SORL1 (sortilin related receptor 1)
- SPDL1 (spindle apparatus coiled-coil protein 1)
- SQSTM1 (sequestosome 1)
- STIL (STIL centriolar assembly protein)
- SUV39H1 (SUV39H1 histone lysine methyltransferase)
- SYNGAP1 (synaptic Ras GTPase activating protein 1)
- SYTL3 (synaptotagmin like 3)
- TK1 (thymidine kinase 1)
- TPM2 (tropomyosin 2)
- TRERF1 (transcriptional regulating factor 1)
- TTPA (alpha tocopherol transfer protein)
- UBE2T (ubiquitin conjugating enzyme E2 T)
- UHRF1 (ubiquitin like with PHD and ring finger domains 1)
- USP37 (ubiquitin specific peptidase 37)
- USP53 (ubiquitin specific peptidase 53)
- VSIR (V-set immunoregulatory receptor)
- WDR76 (WD repeat domain 76)
- WEE1 (WEE1 G2 checkpoint kinase)
- WSB2 (WD repeat and SOCS box containing 2)
- WWC1 (WW and C2 domain containing 1)
- ZBTB25 (zinc finger and BTB domain containing 25)
- ZMYND19 (zinc finger MYND-type containing 19)
- ZNF267 (zinc finger protein 267)
- ZNF277 (zinc finger protein 277)
- ZNF367 (zinc finger protein 367)
